Organism: Homo sapiens
Source: Enrichr library LINCS L1000 Chem Pert
Set type: genes differentially expressed after treatment with a drug or compound
Resource: https://clue.io/

Up-regulated or higher (72):
- MYC (MYC proto-oncogene, bHLH transcription factor)
- GADD45A (growth arrest and DNA damage inducible alpha)
- CNOT2 (CCR4-NOT transcription complex subunit 2)
- NEDD9 (neural precursor cell expressed, developmentally down-regulated 9)
- GOLGA8A (golgin A8 family member A)
- CXCL1 (C-X-C motif chemokine ligand 1)
- H2BC12L (H2B clustered histone 12 like)
- S100P (S100 calcium binding protein P)
- TFF3 (trefoil factor 3)
- MTUS1 (microtubule associated scaffold protein 1)
- AURKA (aurora kinase A)
- WEE1 (WEE1 G2 checkpoint kinase)
- H2AC6 (H2A clustered histone 6)
- EIF1AY (eukaryotic translation initiation factor 1A Y-linked)
- CDKN1B (cyclin dependent kinase inhibitor 1B)
- ZNF217 (zinc finger protein 217)
- MBNL2 (muscleblind like splicing regulator 2)
- ARID5B (AT-rich interaction domain 5B)
- TIPARP (TCDD inducible poly(ADP-ribose) polymerase)
- NRIP1 (nuclear receptor interacting protein 1)
- LGR5 (leucine rich repeat containing G protein-coupled receptor 5)
- KLF6 (KLF transcription factor 6)
- SOX4 (SRY-box transcription factor 4)
- H2BC12 (H2B clustered histone 12)
- H2BC5 (H2B clustered histone 5)
- RND3 (Rho family GTPase 3)
- BAMBI (BMP and activin membrane bound inhibitor)
- CDK12 (cyclin dependent kinase 12)
- EDEM1 (ER degradation enhancing alpha-mannosidase like protein 1)
- TSPAN4 (tetraspanin 4)
- MYB (MYB proto-oncogene, transcription factor)
- TSC22D3 (TSC22 domain family member 3)
- IGFBP2 (insulin like growth factor binding protein 2)
- LOC100499177
- HMGB2 (high mobility group box 2)
- WASHC4 (WASH complex subunit 4)
- ZNF451 (zinc finger protein 451)
- HES1 (hes family bHLH transcription factor 1)
- MUC5B (mucin 5B, oligomeric mucus/gel-forming)
- N4BP2L2 (NEDD4 binding protein 2 like 2)
- H1-2 (H1.2 linker histone, cluster member)
- TNFAIP3 (TNF alpha induced protein 3)
- SYBU (syntabulin)
- IRS2 (insulin receptor substrate 2)
- TMEM176B (transmembrane protein 176B)
- CCL20 (C-C motif chemokine ligand 20)
- HLA-DQA1 (major histocompatibility complex, class II, DQ alpha 1)
- IGLV2-23 (immunoglobulin lambda variable 2-23)
- CCNG2 (cyclin G2)
- CAV1 (caveolin 1)
- APOLD1 (apolipoprotein L domain containing 1)
- IGHD (immunoglobulin heavy constant delta)
- GREB1 (growth regulating estrogen receptor binding 1)
- RPS4Y1 (ribosomal protein S4 Y-linked 1)
- GRB7 (growth factor receptor bound protein 7)
- HNRNPA1 (heterogeneous nuclear ribonucleoprotein A1)
- NFKBIA (NFKB inhibitor alpha)
- DENND2D (DENN domain containing 2D)
- COL14A1 (collagen type XIV alpha 1 chain)
- BTG1 (BTG anti-proliferation factor 1)
- DDAH1 (dimethylarginine dimethylaminohydrolase 1)
- DLK1 (delta like non-canonical Notch ligand 1)
- PLA2G2A (phospholipase A2 group IIA)
- TBC1D31 (TBC1 domain family member 31)
- DDX3Y (DEAD-box helicase 3 Y-linked)
- TBX3 (T-box transcription factor 3)
- EDN1 (endothelin 1)
- IGLJ3 (immunoglobulin lambda joining 3)
- GARRE1 (granule associated Rac and RHOG effector 1)
- RBM47 (RNA binding motif protein 47)
- LIMCH1 (LIM and calponin homology domains 1)
- IL6 (interleukin 6)

Down-regulated or lower (37):
ANGPT1, ANXA10, AQP1, BEX4, CD36, DDX3X, DNAJB1, EGR3, EIF5A, GNAI1, GZMB, HLA-DQB1, HOOK2, HOXB2, HPGD, HSPA1A, IDO1, INPP4B, ITPR3, JADE2, KRT5, LAPTM4B, MAT2A, MICAL2, MME,
MXRA7, NR4A2, PER3, PPP1R3C, PSCA, PXDN, RBP4, S100A7, SFN, SMC1A, SPINK2, ZNF395

Set: LJP006 SKBR3 3H-QL-X-138-10
